Organism: Homo sapiens
Source: Enrichr library LINCS L1000 Chem Pert Consensus Sigs
Set type: genes differentially expressed after treatment with a drug or compound
Resource: https://maayanlab.cloud/sigcom-lincs/#/Download

Up-regulated or higher (244):
F3, TM2D3, IGFBP4, PILRB, RAB13, PURA, GNG11, DDAH1, LOXL1, PKN1, CHN1, CSRP2, NRN1, ELF3, CPM, CXADR, COMP, ZBTB16, IVL, CD19, CCL19, IL1B, CD59, LDHB, PATZ1,
ESRP1, ADORA2B, ATP13A3, NAV2, TSEN2, S100A9, TNC, MTRR, SFTPA2, SORL1, GFAP, SF3B2, IGFBP1, MT1F, NEIL1, HUWE1, CYFIP1, ABLIM1, CCNH, ZC3H13, TPSAB1, EFHC1, PPP1R14B, KRT5, RFNG,
SEMA5A, RPL10, ENO2, SCGB2A1, PRAME, ALDH1A1, VTCN1, KRT15, BTG1, ACD, TRIO, CRIP2, RUBCNL, ME3, MYO6, SPRR1B, SCNN1A, APOLD1, MMP9, MCOLN1, GSAP, MAGEA3, TCF4, TSKU, TCL1A,
EIF6, APOBEC3B, MYO5C, LTBP2, PLAAT3, LUC7L3, RAB25, GALNT2, EPHB2, GRINA, CP, PSD3, TFPI2, ERGIC3, TERF2, TFF3, PFN2, AKR1C3, SLC39A8, PI3, CENPB, COMT, SCEL, MREG, CEACAM6,
EIF2S3, RIN2, SLC2A6, SERPINB2, PCDH9, PDAP1, TPBG, CD9, IMPDH2, PRR7, CA12, KRT14, AKR1C1, HOOK2, LRIG1, PFKFB3, CLEC11A, CRLF1, GANAB, CALR, CAMKK2, GPSM2, HOXC10, GRAMD2B, BASP1,
GABRB1, TSPAN3, COL6A1, FASN, SPINK1, VPREB3, NDRG2, FAT1, BANF1, SYBU, MALL, MKNK1, C1RL, SMC1A, C1S, MMP1, CD81, ZIC1, MAGEA6, ETNPPL, CLNS1A, TAF1D, METTL3, NFATC4, GATAD1,
EMP1, TLN1, KRT17, PMM2, CAST, UBXN1, AREG, LYPLA1, PAX5, RRS1, SDC4, S100A12, NCBP2, CHD7, PNN, IL7R, SLC29A1, NRIP1, POLR2K, EREG, PGGHG, SFTPB, SERPINA1, PKM, MTUS1,
CIAO3, WFDC2, ASPH, TRAF3IP2, UBE2L6, CTSK, MET, POLR1C, PLTP, GOLIM4, CHST7, FGFR3, EPS8, PPL, RRP12, RGS20, IPO13, SLC25A13, ZNF395, GPNMB, ERG, TCEAL9, IGLL1, SMAD7, TPSB2,
SINHCAF, AKR1C2, SERPINF1, PIK3CA, SLC25A1, FNDC3B, PLIN1, TNS3, LTBP3, S100A7, CST6, CCL20, MAVS, MT1X, CTBP2, ERGIC2, TLE1, ACP6, GLUL, EPHX1, UPK1B, CRKL, TRIM13, EML3, MGLL,
LRRC15, KIT, BCL6, AUTS2, VPS51, PLPP2, PLEKHB1, SPRED2, APOD, TACSTD2, PRKCSH, CNN3, CRCT1, ERBB2, TP53BP2, TMT1A, MT1M, MPRIP, PLXNB1

Down-regulated or lower (244):
ABHD10, ACAA2, ACTC1, ACTG2, ADA2, ADGRL2, ADGRL4, AGTPBP1, AHR, ALDH1A2, ANOS1, ANXA10, AOC1, AOX1, APOBEC3G, ARG2, ARHGAP6, ARHGEF3, ARMCX1, ARMCX2, ATP6V1D, ATRAID, BAG3, BLVRB, BMP4,
C7, CALCRL, CALHM2, CAP2, CASP10, CCDC59, CCL11, CCL5, CCL8, CCNB1, CCNG2, CCR2, CD38, CD40, CD48, CD86, CD8A, CD93, CD99, CITED2, CLEC10A, CLEC2B, CLIC1, CNN1, CNN2,
COG7, COLEC12, COPS4, CSGALNACT2, CXCL10, CXCL11, CXCL12, CXCR4, CYB5R1, CYP1B1, CYTIP, DEPTOR, DES, DHRS7, DIPK1A, DLK1, DNAJB4, DNAJB9, DNAJC15, DOK5, DPP4, DPYD, DSE, DUSP11, EAF2,
EAPP, EDNRA, EIF1AY, EIF5A, EMCN, ENOPH1, ENTPD1, EPB41L3, ESYT1, EVI2A, F2RL1, FCGR2B, FECH, FGL2, FLRT3, FLT1, FMO1, FRZB, FUT8, FZD1, FZD2, G3BP2, GALC, GATA6, GIMAP4,
GLRX2, GMPR, GPR183, GPR65, GULP1, HBB, HBD, HERC5, HERPUD1, HHEX, HSPA8, HSPB8, IDO1, IFI30, IFI44, IFI44L, IFIT1, IFIT3, IFIT5, IGFBP5, IL10RA, IRF1, IRF8, ISG15, ITGA4,
ITGAL, ITGB7, ITM2A, JAK2, JPT1, KAZN, KDM5D, KDR, KIF1A, KLHL21, KLHL41, LANCL1, LAP3, LDB2, LGR4, LPAR6, LXN, LY86, LY96, LYZ, MAF, MDFIC, MEIS2, MNDA, MPPED2,
MSMB, MTERF3, MTMR6, NAAA, NEFH, NELL2, NID1, NID2, NOTCH1, NQO2, OGFRL1, OLFM4, OPHN1, OTULINL, P3H2, PAFAH1B1, PDZK1IP1, PEG3, PIEZO2, PLAC8, PLCL1, PLK2, PLN, PPP1R3C, PROM1,
PSMA2, PTGER3, PTGER4, PTGIS, PTPRC, PTPRN2, RAB11FIP1, RAD51C, RARRES2, REEP1, RGS1, RGS4, RNASE6, RNASET2, RPS4Y1, RSAD2, RTN1, RTN2, SARAF, SCD5, SDHD, SERINC5, SGPP1, SIDT1, SLAMF7,
SNAI2, SNX10, SOAT1, SPATS2L, SPOCK1, SRGN, SST, STAM, STC1, STIMATE, STON1, SUB1, SUPV3L1, TACC1, TARP, TBC1D31, TBC1D9B, TCEAL2, TCF21, TEK, TENM3, TENT5C, TFDP2, TFPI, TLR1,
TM4SF1, TMEM268, TMSB15A, TNFAIP8, TNFSF10, TRIM36, TSPAN8, TTN, TXNL1, TYROBP, UBB, UBE3B, VAMP1, VAMP8, VASH1, VPS26A, ZFPM2, ZNF468, ZW10

Set: Glutamine
